LJP006 MCF7 3H-AT-7519-10
Homo sapiens, Enrichr library LINCS L1000 Chem Pert

Set type: genes differentially expressed after treatment with a drug or compound
Resource: https://clue.io/

Up-regulated or higher (62):
FGFR1, PLS3, TFPI2, SCGB1A1, CHMP5, CAT, APOE, CDC42, ST13, SCNN1A, SFTPC, KCNS3, STEAP1, RAB3B, BCHE, PCK1, IGFBP2, LBH, AMPD3, RHOV, P4HA1, SDC2, CXCL8, P4HA2, SERPINE2,
UNC13B, GLG1, COL9A3, IGFBP7, LOXL2, HDAC6, CPM, EIF5A, HLA-B, GANAB, RUBCNL, EPCAM, GUCY1B1, MAGT1, TREM1, HNRNPL, NMU, CAV2, STK39, HLA-DQA1, SAT1, NETO2, CCL20, UCHL1, ALDH1A3,
IFI6, ATP6AP2, SYNGR3, NR3C1, MPDU1, MT1M, EIF2S3, AQP3, TGFA, CD59, ZCCHC24, SFTPB

Down-regulated or lower (91):
- ADO (2-aminoethanethiol dioxygenase)
- AKAP8 (A-kinase anchoring protein 8)
- ANXA2 (annexin A2)
- ATF3 (activating transcription factor 3)
- BAG3 (BAG cochaperone 3)
- BAMBI (BMP and activin membrane bound inhibitor)
- CANT1 (calcium activated nucleotidase 1)
- CCR2 (C-C motif chemokine receptor 2)
- CD24 (CD24 molecule)
- CDC25A (cell division cycle 25A)
- CDCA4 (cell division cycle associated 4)
- CDKN1B (cyclin dependent kinase inhibitor 1B)
- CEBPA (CCAAT enhancer binding protein alpha)
- CEBPB (CCAAT enhancer binding protein beta)
- CITED2 (Cbp/p300 interacting transactivator with ED-rich tail 2)
- CLU (clusterin)
- CXCL14 (C-X-C motif chemokine ligand 14)
- DAAM1 (dishevelled associated activator of morphogenesis 1)
- DCLK1 (doublecortin like kinase 1)
- DHRS2 (dehydrogenase/reductase 2)
- DKFZP586I1420 (uncharacterized protein DKFZp586I1420)
- DKK1 (dickkopf Wnt signaling pathway inhibitor 1)
- DNAJB1 (DnaJ heat shock protein family (Hsp40) member B1)
- DUSP4 (dual specificity phosphatase 4)
- DUSP5 (dual specificity phosphatase 5)
- DYRK2 (dual specificity tyrosine phosphorylation regulated kinase 2)
- EFHD2 (EF-hand domain family member D2)
- EIF5 (eukaryotic translation initiation factor 5)
- EIF5A (eukaryotic translation initiation factor 5A)
- ESR1 (estrogen receptor 1)
- FASTKD5 (FASTK mitochondrial RNA regulator 5)
- FBP1 (fructose-bisphosphatase 1)
- FZD7 (frizzled class receptor 7)
- GATA3 (GATA binding protein 3)
- GNAS (GNAS complex locus)
- HEXIM1 (HEXIM P-TEFb complex subunit 1)
- HSPB8 (heat shock protein family B (small) member 8)
- ID2 (inhibitor of DNA binding 2)
- IER2 (immediate early response 2)
- IER5 (immediate early response 5)
- ISG20L2 (interferon stimulated exonuclease gene 20 like 2)
- JADE2 (jade family PHD finger 2)
- JCHAIN (joining chain of multimeric IgA and IgM)
- KRT19 (keratin 19)
- KRT7 (keratin 7)
- LPIN1 (lipin 1)
- LRRN3 (leucine rich repeat neuronal 3)
- LTF (lactotransferrin)
- MYB (MYB proto-oncogene, transcription factor)
- NET1 (neuroepithelial cell transforming 1)
- NFIL3 (nuclear factor, interleukin 3 regulated)
- NFKBIA (NFKB inhibitor alpha)
- NRIP1 (nuclear receptor interacting protein 1)
- NUP62 (nucleoporin 62)
- PALLD (palladin, cytoskeletal associated protein)
- PDZK1 (PDZ domain containing 1)
- PFKP (phosphofructokinase, platelet)
- PIK3C2B (phosphatidylinositol-4-phosphate 3-kinase catalytic subunit type 2 beta)
- PLK2 (polo like kinase 2)
- PLXNC1 (plexin C1)
- PPM1D (protein phosphatase, Mg2+/Mn2+ dependent 1D)
- PROM1 (prominin 1)
- RAE1 (ribonucleic acid export 1)
- RAP2B (RAP2B, member of RAS oncogene family)
- REEP5 (receptor accessory protein 5)
- RHOB (ras homolog family member B)
- RPS11 (ribosomal protein S11)
- S100A8 (S100 calcium binding protein A8)
- SAP30 (Sin3A associated protein 30)
- SCGB1D2 (secretoglobin family 1D member 2)
- SCGB2A2 (secretoglobin family 2A member 2)
- SLC30A1 (solute carrier family 30 member 1)
- SLC38A1 (solute carrier family 38 member 1)
- SLC7A7 (solute carrier family 7 member 7)
- SOX4 (SRY-box transcription factor 4)
- SOX9 (SRY-box transcription factor 9)
- SPINK1 (serine peptidase inhibitor Kazal type 1)
- SPP1 (secreted phosphoprotein 1)
- STC2 (stanniocalcin 2)
- TACSTD2 (tumor associated calcium signal transducer 2)
- TGIF1 (TGFB induced factor homeobox 1)
- TIPARP (TCDD inducible poly(ADP-ribose) polymerase)
- TOB1 (transducer of ERBB2, 1)
- TPD52L1 (TPD52 like 1)
- TSKU (tsukushi, small leucine rich proteoglycan)
- TUBD1 (tubulin delta 1)
- USP1 (ubiquitin specific peptidase 1)
- VPS37B (VPS37B subunit of ESCRT-I)
- YTHDF1 (YTH N6-methyladenosine RNA binding protein F1)
- ZFP36L2 (ZFP36 like 2 zinc finger CCCH-type)
- ZNF217 (zinc finger protein 217)
